Gene set: CRCGN014_HEPG2_3H:N20
Species: Homo sapiens
Database: Harmonizome dataset Carcinogenome Chemical Perturbation Carcinogenicity Signatures
Description: (1e)-2-methyl-1-({[(methylamino)carbonyl]oxy}imino)-2-(methylsulfanyl)propane 21.02 um perturbation at 3 h in HEPG2 (Carcinogenome)
Set type: small molecule perturbation
Association: gene-small molecule perturbation associations by differential expression of gene following small molecule perturbation
Measurement: gene expression by L1000 assay

Increased expression (18):
- NOTCH1 (notch receptor 1)
- SNAP25 (synaptosome associated protein 25)
- CYCS (cytochrome c, somatic)
- GPATCH8 (G-patch domain containing 8)
- MEF2C (myocyte enhancer factor 2C)
- CSK (C-terminal Src kinase)
- MEST (mesoderm specific transcript)
- MAP7 (microtubule associated protein 7)
- EPHA3 (EPH receptor A3)
- NOSIP (nitric oxide synthase interacting protein)
- SSBP2 (single stranded DNA binding protein 2)
- DIPK1A (divergent protein kinase domain 1A)
- RRS1 (regulator of ribosome synthesis 1)
- CTSL (cathepsin L)
- TXNL4B (thioredoxin like 4B)
- CCP110 (centriolar coiled-coil protein 110)
- TSPAN6 (tetraspanin 6)
- SKIC8 (SKI8 subunit of superkiller complex)

Decreased expression (16):
ZNF586 MAPK13 LDHD CCNB2 CNDP2 GNAS VAT1 PPP2R5E ZMIZ1 SNX11 TRIB3 SLC7A5 OXA1L EDEM1 GTPBP8 TM9SF2
